Set: (R)-Verapamil (hydrochloride)_J82
Species: Homo sapiens
Database: Harmonizome dataset Tahoe Therapeutics Tahoe 100M Perturbation Atlas
Description: (R)-Verapamil (hydrochloride) perturbation in J82 cell line (Tahoe Therapeutics)
Set type: drug perturbation
Association: gene-drug perturbation associations by differential expression of gene following drug perturbation
Measurement: gene expression by RNA-seq

Increased expression (100):
MT2A, PLOD2, IGFBP3, PODXL, NAV2, HSP90AA1, ERBIN, ACTN1, NEDD4L, DCBLD2, UACA, ABL2, FLNB, BCL2L1, ZSWIM6, PDLIM5, CD44, HSP90AB1, SET, SEPTIN9, BCAR3, FLNA, INTS6, RPS6, HIVEP2,
MYH9, ERRFI1, TLE4, RUNX1, RPS3, ABTB2, RPS8, LDHA, MSN, YBX1, WWOX, RPS12, DOCK5, CLIC4, MCL1, KTN1, ASPH, HSPH1, ITGA2, ATXN1, CD59, GAPDH, YWHAG, RPL23, PRELID2,
SMYD3, MYO10, PCLO, SYNE2, HIVEP3, RPS4X, CALD1, PRRC2C, HSPD1, RPL5, SMC4, CREBBP, ANGPTL4, NCOR2, ITGB1, SPTBN1, SH3RF1, KPNA4, ARHGAP29, RPS17, IMMP2L, FHIT, APP, NDRG1, STAT1,
EGFR, EIF2AK2, RPS2, RACK1, RIMS2, MPRIP, SIPA1L1, LAMC1, FUS, TPM3, CAPN2, RPL37A, HNRNPA2B1, PUM1, TUFT1, EFNA5, HMGA1, HSPA8, NAV1, PLSCR1, RAD51B, ASAP1, ITGA3, SPTAN1, CRIM1

Decreased expression (100):
FN1, NALF1, ABI3BP, HSPA5, GLIS3, HSP90B1, SLC12A8, DLG1, HLA-B, F3, POSTN, SERPINE1, ATP13A3, PLCB4, TRIO, PHACTR1, PGK1, SOD2, SEC61A1, ARFGEF2, NAMPT, RAI14, TMSB4X, SULF1, CANX,
PDIA3, LOX, FSTL1, CCBE1, GOLGA4, AHNAK, COPB1, P4HB, TMEM178B, CTSD, B4GALT5, UGCG, CXCL8, PLIN2, COL5A2, TGFB2, LOC112694756, MMP12, ADAMTS6, SAMD12, ARF4, RBMS3, BCAT1, LMAN1, FTH1,
OSMR, ZNF804A, IGFBP5, ANKRD10, ZCCHC7, HLA-E, ZEB2, MAP1B, BMPER, ZFAND3, MARCHF6, CUL4B, SCD, SEMA5A, S100A6, ITCH, SLC25A36, RAD21, CAVIN1, IARS1, PARD3B, DIAPH3, COPA, BZW1, MT1X,
PPME1, AFF4, PRRC2B, RPS6KC1, COLEC10, SF3B2, FTL, DEK, NFKBIZ, TMEM263, LYPD6B, NRG1, LCORL, DPYD, CALR, PTX3, ADAM9, PIK3C2A, TXNRD1, PJA2, ANXA2, CBFA2T2, TRAM1, STARD13, PRKD1
